# Regulated Long Noncoding H19 GSE103202 1

Organism: Mus musculus
Source: Enrichr library RNAseq Automatic GEO Signatures Mouse
Set type: genes differentially expressed between conditions of a GEO RNA-seq study

Up-regulated or higher (250):
Nucb2 Chac1 Lrp2bp Kif5c Idh3a Cpq Tbx15 Ppp1r14c Lynx1 Tufm Rgs5 Mtfp1 F830016B08Rik Prss23 Gpt2 Mbnl1 Pgam2 Mlf1 Aqp4 Rps13-ps1 Osbpl6 Coq9 Tspan8 Tpm1 Mtif3
Tmem233 Nr4a1 Tigar Gm5537 Got1 Smyd2 Hes1 Smtnl2 Actn3 Lmbr1 Eno3 Glrx Nfyb Pdhx Eya4 Mrpl47 Ndufs7 Tob1 Kcng4 Bola3 Eif4e Kera Ampd1 Plcd4 Zfp1006
Klf10 Myh8 Pde7a Dhrs7c Msrb3 Angptl2 Psme1 Mrpl45 Ifit3b Ak1 Calm2 Nampt Camk2a Kyat1 Lifr Uqcrfs1 Plpp4 St3gal6 Sirt3 Igf1 Uqcrh Zfp24 Cyb5b Hbb-bs Ldha
Ano5 Cmc2 Phka1 Alas1 Abhd10 Srpra Ndufs1 Drap1 Ndufb4c Clybl Mrpl18 Atp5f1a Ky Map3k7cl Vegfa Pak1 Ppm1l Ndufb9 Tlcd4 Rasgrp3 Ndufb10 Myl1 Igfbp5 Atp5f1e Itm2a
Rbm12b2 Mrpl42 Rbfox1 Rpl3l Tstd3 Plcl2 Gprc5b Ctsc Mpc2 Aplnr Slc15a5 Atl2 Ccng1 BC023105 Atpaf1 Tpi1 Ptcd3 Dnajc28 Nrep Vdac3 Frat2 Gpd1 Tmem242 Tfrc Slc25a19
Gbp2 Atp5pb Sdhd Slc30a9 Tcf15 Gbp7 Ndufab1 Eloc Knop1 Irf5 Coxfa4 Rhot2 Aldoa Casq1 Ppargc1a Prdx3 Fars2 Pik3c2a Thrb Zfand6 9330159F19Rik Prxl2b Irf1 Irgm2 Pdp1
Carnmt1 Mrps31 Ccdc50 Smad3 Egfl7 Atf5 GM20425 Smarca1 Uqcc1 Abi3bp Pfkm Dpt Paics Phkb Kdg4 Pygm Eno1 Rab3a Esr1 Ociad2 Immt Osbpl1a Suv39h2 Gm4631 Uqcrb
Ndufs3 Mpc1-ps Myh1 Slc8a1 Mylpf Cept1 Vdac2 Ghr Oxr1 Sox6 Gdpd3 Slc16a1 Ptp4a2 Lpin1 Mylk4 Egflam Fam131a Gapdh Hoxd10 Myoz1 Uqcrc2 Sod2 Cib2 Ddit4l Coq5
Agl Phkg1 Nqo2 Ndufv2 Ramp1 Tnni2 Gm10053 Cycs Atp5mc3 Ss18l2 Slc41a3 Mybpc2 Iigp1 Efna1 Atp5pd Mstn Akr1b10 Tnnt3 Kcnc4 Tnnc2 Me3 Afg1l Otud6b Grip2 Pgm2 Dnajc15
Wwp1 6430571L13Rik Dlat Igf2 Cbfb Hnrnph1 Acad11 Abcd2 Maf Amd1 Scd1 Tma7-ps Pkm Slc25a4 Smco1 Nudt19 Slc25a12 Arhgap10 Pvalb Maob Ndufv3 Ppp1r3a Cd24a Prkab2

Down-regulated or lower (250):
Rab15, Nucleolin, Acox1, Atxn10, Ldlrad3, Serpine1, Timp1, Alpk3, Bcl2l1, Lrrc27, Tnfrsf12a, Coq7, Slc12a4, Kremen1, Micall1, Tspyl2, Crtc1, Sox9, Ablim1, Aebp1, Mtor, Myo9b, Nlrc3, Galns, Cd99l2,
Nfatc2, Arhgap35, Gfod1, Trim72, Dync1h1, Nucb1, Ncam1, Rab11fip3, Ahnak2, Stat3, Lrp4, Scn3b, Sbk3, Plcg1, Flnc, Ampd3, Gpnmb, Ank3, Actr1b, Aff4, Ndrg4, Tmc7, Dot1l, 2310057M21Rik, Gadd45g,
Sptb, Rgcc, Nav2, Gvin1, Ryr1, Rusc2, Npr3, Rpl3, Myh10, Cecr2, Cand2, Psmd11, Scn2a, Nudt4, Acacb, Ubr5, Srrm2, Hmcn2, Ubr4, Plp2, Sbno2, Mapt, Dnaja4, Togaram2, Ccdc9b,
Smarca4, Hspa1a, Xirp1, Ccn1, Kmt2a, Dock8, Hspa1l, Wnk2, Myl12a, Ptpn21, Kcnq4, Pde10a, Speg, Zfc3h1, Slc5a3, Rnf115, Kdm8, Slc66a2, Macf1, Nrap, Cnksr1, Camsap1, Pde8a, Ppp2ca, Mtcl1,
Adprhl1, Rims4, Atp2a2, Ldaf1, Ppp1r10, Ppargc1b, Mical3, Tns1, Tns3, Inpp5j, Trim12a, Actn2, Adamtsl5, Scamp3, Itga5, Rps13, Sympk, Acer2, Rab11fip5, Rapgef1, H3f3b, Fus, RP23-325D10.3, Dido1, Myo5b,
Arhgef12, Slc2a1, Itpripl2, Ankrd2, Styxl2, Lrrc59, Mvp, AIM1, Nes, Synpo2, Baz2a, Slc25a23, Mypn, Csrp3, St3gal5, Myh14, Mbp, Popdc3, Plekha1, Spsb1, Tnxb, Hpn, Myom3, Map1a, 3425401B19Rik,
Spp1, Fryl, Nfkbiz, 2310030G06Rik, Fry, Polr2a, P3h2, Prob1, Slc10a6, Uaca, Zfp950, Rhob, Nisch, Gsto1, Obscn, Nova1, Naca, Atxn1l, Odf2, Per1, Hcfc1r1, Cspg4, Klf6, Mast2, Atosb,
Mybph, Ctdp1, Tet2, Myh7b, Lmod2, Lamc2, Abl2, 6430548M08Rik, Gprasp1, Vwf, Pdcd4, Eif3b, Hspb1, Slc35f5, Mknk2, Myo18a, Enc1, Map4, Prg4, Dnajb4, Ccn2, Uck2, Ttn, Ripor1, Myh7,
Cebpd, Coro6, Zfyve26, Krt80, Nfkbia, Hspb7, Sec16a, Bltp3b, Ppp1r9b, Jup, Rps13-ps2, Dcun1d3, Abca5, Synpo, Tnrc6a, Nuak1, Nin, Stc1, Hspb6, Lama2, Usp28, Myo18b, Hbegf, Sorbs1, Atp9a,
Lmcd1, Zfp36, Apold1, Postn, Depp1, Myo7a, Gabbr1, Rrp12, Klf4, Cryab, Fhl1, Chmp4c, Cdk6, Ddit4, Errfi1, Plec, Ppfibp1, Cd63, Dclre1b, Sh3pxd2b, Cnksr2, Rps16, Plekhh1, Plin4, Synpo2l

Study: GSE103202
